Gene list: CPC013 MCF7 24H-BRD-K89784888-10.0
Species: Homo sapiens
Database: Enrichr library LINCS L1000 Chem Pert
Set type: genes differentially expressed after treatment with a drug or compound
Resource: https://clue.io/

Up-regulated or higher (50):
TM4SF1, ORC1, NPHS1, EPS8, MPP3, PATJ, ARHGEF10, NCR3, ALG12, NPHS2, PLIN3, KCTD14, NBR1, KDM4A, GOLGA2, NPR2, NPR3, P2RY2, SRCAP, STUM, PRR5, SNHG20, PRPF18, EPS8L1, CDC42EP4,
PIGF, MEIS3P1, PLCE1, ULK2, MT1G, ABCC5, ZNF33B, AASS, SERPINA6, MAP2K2, POU3F2, AKIRIN2-AS1, ITGBL1, MSX1, HUS1, COCH, IGF1R, FAM234B, ZNF10, TDRD3, KCNQ1, CLCNKB, COL4A3, CSK, MTMR7

Down-regulated or lower (15):
ARHGAP25, RBM15B, MNAT1, GP2, OXA1L, EBP, ESRRA, HLF, AP1M2, CEP83, HEBP1, HLTF, CCHCR1, CROCC, COASY
